Organism: Homo sapiens
Source: Harmonizome dataset Tahoe Therapeutics Tahoe 100M Perturbation Atlas
Set type: drug perturbation
Association: gene-drug perturbation associations by differential expression of gene following drug perturbation
Measurement: gene expression by RNA-seq

Increased expression (100):
MT2A, PDE4D, CD55, SPTBN1, TPT1, DCBLD2, ASPH, HSP90B1, RPL34, STC1, RPS5, DOCK4, NALF1, B2M, LAMA4, CANX, HMGA2, VIM, AKAP12, RPL27A, CENPF, RPL11, RPS19, HLA-A, MYH9,
LIMCH1, SEMA3A, GBE1, PITPNC1, TMSB10, FNDC3B, SYT1, ARHGAP5, RPL31, ADAMTS6, EEF1D, MORF4L2, DSPP, ALCAM, EHBP1, RPS17, INHBA, RPL17-C18orf32, NAV2, EIF3A, RPL35A, MAML3, MMAB, RPS8, EIF4G1,
LMNA, SH3KBP1, RPL13A, ASAP1, RORA, DSCAM, MAP4K4, PTMA, ADNP, TPM4, PSD3, TIMP1, PRKCA, FAT1, ELL2, PRRC2C, ABL2, PDLIM5, SERPINE1, ENO1, ATXN1, YY1, NPAS2, CDC42BPA, DST,
SEPTIN7, RRBP1, COL6A3, ZNF638, GALNT1, CDK6, SMAD3, BIRC6, GLG1, ITPR2, HERC4, RPS3, PHLDA1, AKAP13, FTL, PDE10A, SLC39A14, MGAT5, GRB10, PTP4A2, LMO7, IMMP2L, MSN, NAP1L1, RPL23

Decreased expression (92):
VMP1, NFAT5, NDRG1, PTK2, LDHA, MACF1, IGFBP3, YWHAZ, GAPDH, GPC6, KMT2E, SBF2, HSP90AB1, PABPC1, P4HA1, KDM5B, RBM25, JMJD1C, PRKG1, CXCL8, ATP2B1, HDLBP, RBPJ, MON2, ZFAND3,
ACTG1, NAMPT, MYO1E, EGFR, PTGS2, USP34, NSMCE2, YBX3, MYOF, EXT1, HSPA5, MEF2A, PLOD2, IGFBP5, KCNMA1, MYO6, ROBO2, HSP90AA1, UBE2D3, MKLN1, ITGB1, CALM1, ERO1A, ZNF292, MYCBP2,
EIF4G2, FMNL2, SLTM, IGF2BP2, PARD3, RPS12, TRIO, SRPK2, CD44, FN1, VCL, PALM2AKAP2, DNAJC5, GPRC5A, CALR, MYO10, TAX1BP1, BRIP1, SPAG9, RPL19, PICALM, RASA3, LOC112694756, OGA, PPFIBP1,
LRRFIP1, RPL26, LRP1B, RUNX1, TNS3, PGK1, RPS6, KTN1, ERC1, HNRNPA2B1, CHD9, GOLGA4, EIF4G3, RPLP1, MAP1B, BPTF, RPL12

Gene list: Darinaparsin_NCI-H596
Darinaparsin perturbation in NCI-H596 cell line (Tahoe Therapeutics)
